CPC013 NPC 24H-BRD-K74949371-10.0
Homo sapiens, Enrichr library LINCS L1000 Chem Pert

Set type: genes differentially expressed after treatment with a drug or compound
Resource: https://clue.io/

Up-regulated or higher (30):
AAGAB, ARHGAP28, ARHGEF10, ASCL2, CDH3, CYP2E1, EP300, HSPA1L, HUS1, IL16, ITIH4, MLEC, MOG, MTA1, MVB12B, NFIB, NPRL3, OTOF, P2RY13, PRPF18, PRX, RASA1, REEP4, SYNRG, TBC1D1,
TCP10L, TJAP1, ULK2, WFDC8, ZKSCAN5

Down-regulated or lower (59):
CFLAR ZNHIT2 RARB DAG1 PMPCA LSR CCND3 BTC DOCK6 CEP83 BCR RETREG2 CPN2 HMGCS1 BLK ADAM28 NPBWR2 ITGB3 DHRS2 CORO1A CGREF1 FZD1 PMP22 FMO2 C6orf62
ARHGAP25 DEPDC5 COLGALT2 ANG NR2F6 ST3GAL6 CD207 FOXD2 INTS15 FEZ2 PNLIPRP2 DENR AVEN ESS2 HCG4 CASP3 CAPN10 ALPL NALF2 GLP2R FDFT1 HFE CIRBP ETV6 COPE
CSGALNACT2 ADCY2 DKK3 NR0B2 APBB2 ARID1A ADAR RAC2 NR0B1
